BRD-K84709232_-666_A375_6.0_h_10.0_um
Homo sapiens, Harmonizome dataset LINCS L1000 CMAP Signatures of Differentially Expressed Genes for Small Molecules

Set type: small molecule perturbation
Association: gene-small molecule associations by differential expression of gene following small molecule perturbation
Measurement: gene expression by L1000 assay

Increased expression (15):
DDIT3, DKK1, DLK1, DNAJB9, HERPUD1, HMOX1, HSPA6, MAST2, MYBPC1, NQO1, PTX3, SFN, SLC7A1, STC2, XBP1

Decreased expression (9):
- ADA (adenosine deaminase)
- AGT (angiotensinogen)
- GPNMB (glycoprotein nmb)
- GREM1 (gremlin 1, DAN family BMP antagonist)
- MAGEA3 (MAGE family member A3)
- MAGEA6 (MAGE family member A6)
- MAP7 (microtubule associated protein 7)
- RHOBTB3 (Rho related BTB domain containing 3)
- TIPARP (TCDD inducible poly(ADP-ribose) polymerase)
